Gene list: CPC018 HEPG2 6H-zk 93423-10.0
Species: Homo sapiens
Database: Enrichr library LINCS L1000 Chem Pert
Set type: genes differentially expressed after treatment with a drug or compound
Resource: https://clue.io/

Up-regulated or higher (73):
- AAK1 (AP2 associated kinase 1)
- ABCA5 (ATP binding cassette subfamily A member 5)
- ACSBG1 (acyl-CoA synthetase bubblegum family member 1)
- ADAM11 (ADAM metallopeptidase domain 11)
- ADAMTS7 (ADAM metallopeptidase with thrombospondin type 1 motif 7)
- ALMS1 (ALMS1 centrosome and basal body associated protein)
- AMPD1 (adenosine monophosphate deaminase 1)
- AMPD2 (adenosine monophosphate deaminase 2)
- AP3S2 (adaptor related protein complex 3 subunit sigma 2)
- APBA1 (amyloid beta precursor protein binding family A member 1)
- APEH (acylaminoacyl-peptide hydrolase)
- APMAP (adipocyte plasma membrane associated protein)
- AQP1 (aquaporin 1 (Colton blood group))
- ARHGEF3 (Rho guanine nucleotide exchange factor 3)
- ARIH1 (ariadne RBR E3 ubiquitin protein ligase 1)
- ASMTL (acetylserotonin O-methyltransferase like)
- ATP2B1 (ATPase plasma membrane Ca2+ transporting 1)
- ATP6V0E1 (ATPase H+ transporting V0 subunit e1)
- B4GALNT1 (beta-1,4-N-acetyl-galactosaminyltransferase 1)
- BCLAF1 (BCL2 associated transcription factor 1)
- BMP10 (bone morphogenetic protein 10)
- C1orf35 (chromosome 1 open reading frame 35)
- C1QA (complement C1q A chain)
- CA4 (carbonic anhydrase 4)
- CACNA1I (calcium voltage-gated channel subunit alpha1 I)
- CALU (calumenin)
- CAP1 (cyclase associated actin cytoskeleton regulatory protein 1)
- CARMIL1 (capping protein regulator and myosin 1 linker 1)
- CCL18 (C-C motif chemokine ligand 18)
- CDC40 (cell division cycle 40)
- CHD8 (chromodomain helicase DNA binding protein 8)
- CHI3L1 (chitinase 3 like 1)
- CLDN15 (claudin 15)
- CPN2 (carboxypeptidase N subunit 2)
- CPNE6 (copine 6)
- CYP51A1 (cytochrome P450 family 51 subfamily A member 1)
- DCAF11 (DDB1 and CUL4 associated factor 11)
- DDR2 (discoidin domain receptor tyrosine kinase 2)
- DKK3 (dickkopf Wnt signaling pathway inhibitor 3)
- DMWD (DM1 locus, WD repeat containing)
- DNTTIP2 (deoxynucleotidyltransferase terminal interacting protein 2)
- EIF4B (eukaryotic translation initiation factor 4B)
- EPOR (erythropoietin receptor)
- FAM149B1 (family with sequence similarity 149 member B1)
- FAM234B (family with sequence similarity 234 member B)
- FERMT2 (FERM domain containing kindlin 2)
- GALNT3 (polypeptide N-acetylgalactosaminyltransferase 3)
- GTF2E2 (general transcription factor IIE subunit 2)
- HDAC6 (histone deacetylase 6)
- HLF (HLF transcription factor, PAR bZIP family member)
- ITGA8 (integrin subunit alpha 8)
- JPT2 (Jupiter microtubule associated homolog 2)
- KIF5C (kinesin family member 5C)
- KLHL26 (kelch like family member 26)
- LAP3 (leucine aminopeptidase 3)
- LILRA6 (leukocyte immunoglobulin like receptor A6)
- MMP1 (matrix metallopeptidase 1)
- NALF1 (NALCN channel auxiliary factor 1)
- NAP1L1 (nucleosome assembly protein 1 like 1)
- NOX4 (NADPH oxidase 4)
- NPEPL1 (aminopeptidase like 1)
- PGGT1B (protein geranylgeranyltransferase type I subunit beta)
- PPP1CA (protein phosphatase 1 catalytic subunit alpha)
- PTPRF (protein tyrosine phosphatase receptor type F)
- REEP4 (receptor accessory protein 4)
- RPA1 (replication protein A1)
- SH3BP5 (SH3 domain binding protein 5)
- SLC14A2 (solute carrier family 14 member 2)
- SLC5A6 (solute carrier family 5 member 6)
- SMNDC1 (survival motor neuron domain containing 1)
- STUM (stum, mechanosensory transduction mediator homolog)
- UTP14A (UTP14A small subunit processome component)
- ZWILCH (zwilch kinetochore protein)

Down-regulated or lower (43):
ABR, ACKR2, ACOX3, ALDH9A1, ALDOA, ARHGAP12, ARIH2, ATP6V1C1, ATP6V1D, ATP8B2, BEX4, CALM1, CASP3, CCDC81, CCND3, CDC45, CLCNKB, CLEC16A, CLEC1B, COLGALT2, CPNE6, CPOX, CUL4B, DDR1, EIF5A,
EIF5B, ELF5, FN1, FRMD8, FRZB, GABPB1-IT1, GNPDA1, INPP5K, ITGB3BP, KAZN, KPLCE, LCN2, LRPAP1, NRAS, NRP1, OR10J1, SCRN1, UFM1
